Genes Down-Regulated In HD Grade 3 Markers In Human Frontal Lobe BA4 (HG-U133A) GSE3790
Mus musculus, Enrichr library HDSigDB Mouse 2021

Study: GSE3790
Set type: gene signatures collected for Huntington's disease research
Resource: https://www.hdinhd.org/

Genes (332):
Abcg2 Abhd2 Acly Adgrf5 Adnp2 Agap1 Ago3 Agpat3 Akt3 Anapc5 Ank3 Ankrd11 Ap1s2 Ap3d1 Apba1 Apc Appbp2 Arfgef1 Arhgap1 Arhgap35 Arhgef2 Arih1 Arih2 Ash1l Atg12
Atp13a3 Atp1b1 Atp2b1 Atp2b2 Atp2b3 Atxn1 B4galt6 Bbx Bcl2l1 Bclaf1 Bnip3l Brcc3 Cacna2d1 Cacnb1 Cacnb4 Cadm4 Calm1 Camsap2 Ccdc88a Ccnd2 Cd34 Cd47 Cdc27 Cdc42bpa Cdc5lrt1
Cdh7 Cdr1 Cdv3 Cep104 Cep170 Cep350 Cert1 Cflar Cggbp1 Chd4 Chp1 Chrm3 Clcn3 Clip4 Cpd Creb1 Csde1 Csnk1a1 Csrnp3 Cul5 Cyp2u1 Dcx Dicer1 Dlg2 Dync1li2
Dyrk1a Dyrk2 Edil3 Ehbp1 Eif1ax Eif3a Eif4b Enc1 Epb41l2 Epb41l3 Epha4 Esrrg Etv1 Evi5 Fabp3 Fbxo21 Fbxo9 Fbxw11 Fez2 Flrt2 Flrt3 Fnbp1 Fscn1 Fxr1 Gabra1
Gabra2 Gabra3 Gabrb3 Gas7 Gask1b Gatad1 Glg1 Glipr1 Glyr1 Gna13 Gnal Gnao1 Gnb1 Golga2 Gpr137 Gpr17 Gprc5b Gria3 Grin1 Grk2 Grm5 Gsk3b Hecw1 Hip1 Hipk1
Hmgb1 Hnrnpul2 Hp1bp3 Idh3a Ids Ilf3 Ilrun Inpp4a Insig1 Itch Itpk1 Kcna1 Kcnab2 Kcnc1 Kcnj10 Kcnma1 Kif3a Kif5a Kif5b Kif5c Klhdc10 Klhl24 Kras Larp4b Lpar1
Lypla1 Lyst Map1b Map4 Map7 Map9 Mapk8 Mapk8ip1 Mapk8ip3 Mapre2 Mast2 Mat2a Mbnl1 Mbp Mef2a Mef2c Megf9 Mettl5 Mobp Mtus1 Naa15 Ncam1 Ncoa3 Ncs1 Nefh
Nek1 Nf1 Nfat5 Nfe2l1 Nfix Nr1d2 Nrip1 Nrxn1 Ntrk2 Osbpl8 Oxr1 Pbx1 Pcsk6 Pdp1 Peg3 Pex5l Pias2 Pik3r1 Pkd1 Pkn2 Plcb1 Plekhb2 Plp1 Pnma2 Poldip3
Polr2j Pom121 Ppm1a Ppp1r12a Ppp1r12b Prdm2 Prkacb Prkci Prkcz Prpf4 Prpf40a Prune2 Psd3 Ptp4a2 Ptpn11 Ptpn4 Ptpra Ptprd Ptprf Ptpro Rab11b Rab14 Rabep1 Rabgap1l Rabl6
Rad21 Rala Ranbp2 Ranbp3 Rap2a Rap2b Rapgef5 Rbfox2 Rbm25 Rbm5 Rnf115 Rnf13 Rnf41 Rock2 Rsrc1 Rybp Sc5d Scamp1 Scarb2 Scn2b Scn8a Scrt1 Secisbp2l Sel1l Sema6a
Serinc3 Sf3b1 Sfswap Sik3 Sirpa Slc12a6 Slc16a6 Slc16a7 Slc24a2 Slc25a36 Slc7a8 Slc8a1 Smg7 Snap25 Snapc3 Snx27 Sorbs1 Sort1 Sos1 Sox5 Spag9 Spats2 Spin1 Spring1 Spryd7
Srrm1 Srsf10 St8sia3 Stx16 Syncrip Tank Tcaf1 Tcp11l1 Tef Tfam Tgfb2 Tlk1 Tmed2 Tmem106b Tmem259 Tmf1 Tmod2 Tmpo Tmx4 Tnk2 Tnpo1 Tnpo2 Tomm20 Top1 Tox4
Tpr Trak2 Trim2 Trim23 Trim66 Tspan31 Ttc3 Ttll7 Twf1 Ube2h Ube2l3 Ube3b Ubl3 Ubxn4 Ufl1 Upf1 Uso1 Usp1 Usp10 Vamp1 Vamp3 Wasl Wnk1 Wwp1 Xpo7
Yy1 Zbtb38 Zbtb7a Zdhhc17 Zeb1 Zfr Zfyve9
